# STX3

Organism: Homo sapiens
Source: Harmonizome dataset LINCS L1000 CMAP CRISPR Knockout Consensus Signatures
Set type: gene perturbation
Association: gene-gene associations by differential expression of gene A following perturbation of gene B
Measurement: gene expression by L1000 assay

syntaxin 3. The gene is a member of the syntaxin family. The encoded protein is targeted to the apical membrane of epithelial cells where it forms clusters and is important in establishing and maintaining polarity necessary for protein trafficking involving vesicle fusion and exocytosis. Alternative splicing results in multiple transcript variants. [provided by RefSeq, May 2010] (NCBI Entrez Gene Database, 6809)

Increased expression (248):
PROM1, TFPI2, SLC3A1, GALC, SGK1, TCN1, TM9SF3, EPCAM, BASP1, PTK2, TIMM22, ALCAM, CA2, LYZ, JMJD6, PRKAR2B, ARNT2, KRT19, LY75, MS4A3, SCGB2A1, CITED2, PTGER4, TFF3, AREG,
DEPTOR, CXCL8, SMURF2, ACSM3, GDF15, NT5E, AMIGO2, GALNT3, KCNJ16, ALDH1A1, GATA6, ANXA3, PDGFC, MYRF, ANPEP, EPS8, GALNT7, SYNGR3, GADD45A, TFF1, GPNMB, OSBPL10, FTH1, MT1F, TBC1D9,
CXCL1, TOB1, IL1R1, LAMB1, IDO1, EMX2, IPO13, MAGEA3, ANXA1, CMAHP, SFRP1, MMP9, IRS2, BAZ2B, NR2F2, CTSC, BAMBI, ITGB3, EIF5A, TIMM9, FOLR1, GREM1, GNS, CARMIL1, PPM1H,
H2BC5, PIK3CA, SLC12A2, TPK1, CXCL9, SLC44A4, MYOF, MGAM, SLC38A2, CXCL10, ERAP2, H1-2, VEGFC, PRKACB, TSPAN13, GUCY2C, EHF, MAMLD1, OLFM4, LARP6, CTBP2, PIP5K1B, PLA2G4A, ADAM9, NIBAN1,
HSPA2, ADAMDEC1, EIF2AK3, PRRG1, ENPP2, GNE, TRIB2, AKAP12, ANXA4, ADAMTS1, CXCL11, GALNT12, CEACAM8, RARRES1, CD38, DNAJC6, IL6, RAP1GAP2, ASRGL1, SCGB1D2, PRAME, MGLL, BBX, PENK, HBD,
AGRN, PLAAT4, CSF2RB, GRB7, MAP1LC3B, ETNK1, ZNF652, FKBP4, SUCO, NBEA, SMARCA2, MT1G, SYT1, PFKFB3, CD1E, BLNK, DKK1, FLRT3, ZYX, ZBTB38, ITK, SRGN, MITF, CSTA, LITAF,
SLC15A2, IL1B, NETO2, TXNIP, ATP2B1, HOXB7, FRY, PDZD8, MMP8, TRIB3, CDCP1, PDP1, BTG1, CD63, BIK, SOCS1, VPS13C, ITGA4, FCER1A, TLN1, SYNE1, PAK1, SPOCK1, ASNS, JCHAIN,
XK, ZNF702P, MEIS2, KLRB1, MNDA, FYB1, TAP1, SNAPC1, PTK2B, CCR7, NELL1, STAT6, ATP2A3, ZNF83, GALNT6, SLC31A2, IGFBP2, C3orf52, CST3, TES, CD46, ORC1, QSOX1, HOXB6, ERBB4,
HOXC6, PLCB4, MVP, FXYD3, H2AC8, GPRC5C, STXBP6, IL7R, NEU1, SLC2A10, CD44, ADD3, COL4A5, SEC62, FCER1G, PKD2, ATG101, FNDC3B, PGCKA1, OAT, PLCL2, CASP2, STK17A, HOXB2, TUFT1,
AHR, MT1X, H2AC25, TOX3, THBS1, CPM, NEO1, DEFB1, RGS4, SAMD4A, TENT5C, SHC1, MAGEB2, TPBG, SH3YL1, REG1A, GNAS, RNF19B, SQOR, CRISP3, BTG2, BPI, IL18RAP

Decreased expression (249):
GAPDH, CXCL14, SIRT3, S100A2, S100A7, HOPX, LY6D, KRT16, TM4SF1, USP7, SPRR1B, PI3, SPRR1A, KRT14, KRT1, SPRR2B, ZDHHC6, MGP, KRT17, MYBPC1, SCD, ACTA1, AKR1B10, SPINK5, SERPINB5,
SFN, KRT6B, CRCT1, AGT, IVL, FABP7, LYPD3, KRT6A, CKM, TTN, MFAP4, AQP3, ACTC1, SPARCL1, TMEM45A, ENO1, FSTL1, PCOLCE, RAPSN, DSG1, PKP1, CST6, KLHL41, SERPINB4, SLPI,
DNMT3A, GSTT1, ACTA2, PDLIM3, SLN, TIMP3, LMO3, IMPA2, TRIM29, MYL1, TYRP1, TALDO1, CALML3, MRPS16, A2M, MALL, ELN, HPGD, SLURP1, RBM34, ATP1A2, GAL, GPM6B, TNNC2, COL6A3,
RHCG, KLK6, PGGHG, GSTA4, MYL2, IFITM2, GJA1, EMP1, CSTB, SERPINB3, COL3A1, TNNI2, OAS1, CALML5, DSG3, SMCO4, KRT5, YBX3, FERMT1, ASPN, PSMD13, CP, SRSF1, TNNC1, ABLIM1,
ARHGEF12, GLOD4, THBS4, LCP1, SPRR3, UBE2E3, EMP2, COL5A1, SELENOP, HP, KLK8, EPHX3, CD34, KLK13, JPT1, FGFBP1, CSRP3, MFAP2, GAS2, CHI3L2, LORICRIN, SUMO3, CDO1, RPS5, FBLN1,
AKR1C2, DEFB4A, HMGB3, TSPAN7, ARPP19, CARHSP1, DES, LAMB3, MB, ZIC1, PKP3, AHNAK2, SCEL, TAGLN, TCF4, PTTG1IP, MYL11, PDLIM1, PPP4R1, CD52, CCNB1, VPS72, FABP4, CLEC3B, OLFM1,
TUBB2B, PSMA1, PGD, CRABP2, TGM3, SRSF5, PTN, CRNN, NQO2, ACACA, RARRES2, XPO7, IL36G, AKR1C1, CDA, AFP, LAGE3, TNNI1, AURKB, EIF4G2, FASTKD1, FXYD6, FGFR1, DUSP22, PIM1,
SRSF6, ENO3, KRT2, INHBB, CLCA2, KLK7, HPR, PLA2G2A, PPL, TUBB4B, ESD, TGM1, EPHB2, AEBP1, NAP1L4, PMEL, FNBP1, FGL1, TCAP, COL1A2, PSMC3, CCL21, ACOX2, HEATR1, FRZB,
SLC16A6, FGG, ENO2, DSC2, SULT1A1, SRD5A1, RAB25, JAM3, AMDHD2, DPYSL3, DSP, IFITM1, FZD10, CRIP2, SNX7, IGF1, MEF2C, PYGM, CD99, NTRK2, GNPAT, PPP2R1B, KIF2C, FH, HMGB1,
MYOT, ASAP3, ATP2A2, DHCR24, CXADR, PRDX1, PEX2, MYH2, BHMT2, TMPRSS11D, TPM3, AIMP2, FBXO2, TUBB3, PRKDC, MTUS1, MYH11, MAFB, DICER1, SLC16A1, YWHAZ, C1R, MYOZ1, DDR2

Link: https://ncbi.nlm.nih.gov/gene/6809
